Organism: Homo sapiens
Source: CM4AI KOLF21J CRISPRi Gene Perturbation Atlas, Harmonizome

Up-regulated genes (279):
MS4A12, ROPN1B, CFB, CLEC20A, HLA-DRB5, ENKUR, FGD2, S100A6, CENPF, SLC25A43, CCNE1, PCDHGA4, ZNF726, KPNA7, MAGEC3, CXCR3, C9orf50, ACTL10, OTUD3, SERPIND1, SBSN, NPPB, CD8A, ROPN1, OR56A3,
CBLN3, CPA2, SPEM1, HKDC1, FLOT2, TNIP3, SPAG8, FBXO5, FABP9, SP5, TSHZ1, SLC22A25, ADGRA1, FLRT2, SLC14A1, ALAS2, LRG1, SLC32A1, KCNA7, ADGRD1, IQCM, SPMAP1, PACSIN1, CCDC197, CLEC19A,
AKR1B15, NPHS2, C19orf67, RIIAD1, RYK, PGR, CIMIP2C, MARCHF4, PSMD4, EID1, SH3BP5L, CNTN6, SLC36A3, CPT2, H2BC1, GH2, ADGRG7, WDFY4, PRSS22, ZNF534, CASQ2, PPP1R27, CDA, RLBP1, GNAS,
DEAF1, OR1C1, CYP17A1, CLCNKA, GPRC5D, H2BK1, FAM124A, H4C14, ITIH2, GATA3, SLC22A8, PRSS38, EPHB6, SHCBP1L, PCDHGA9, PCGF3, LIPF, MRC1, PIAS3, AGAP2, CFAP97D1, NXPE1, EPHB3, SAMD11, DNAAF6,
MUC5B, LCN8, DUSP23, SMIM41, TMEM179, UBE2M, C19orf25, PROX2, PMF1, FOXC1, COL20A1, SLC36A2, C3orf22, PRODH2, TKTL1, COL17A1, GRAPL, RGPD3, PLN, LOC122455340, PRG3, THEMIS, EBAG9, IRAG2, THSD1,
KCNE1, MUC6, PDCD1LG2, FOXO3, UBE2U, HBA2, CCNB3, RASD2, CELA2A, POF1B, SPATA19, CLCN7, PTCRA, TIGIT, PRRT4, CCDC62, IZUMO3, FAM240C, ZNF474, TMPRSS3, PPOX, SMPDL3B, KCNJ15, HTR6, GPR37L1,
ZFR, NHSL3, LGALS14, SUPT20HL1, ADAMTSL2, CABP4, TMEM176A, EZHIP, GOLGA6B, LY6S, MYRF, COX6A2, EPX, HSPB9, MR1, TPTE, SPDYE18, EPGN, TFF2, ACOT12, C22orf31, CHIT1, UCP3, PCDHB6, NANOS2,
MUC20, PPEF1, RBBP9, RBBP8NL, FAM209A, C2CD4B, NKX6-3, TXNIP, IL2RA, KCNJ9, RAB36, FAM151A, ERV3-1-ZNF117, RAX2, UGT2B4, PKD1L3, PTPN7, SLC41A3, IL9R, DUSP16, GREM1, SIRT7, OR2AT4, NWD2, NANOGNB,
MUC13, SLFNL1, ANGPT1, TAT, RERGL, PCSK7, VSX2, MICU3, UBA7, ADRA1B, PXDC1, ENDOU, H2AC18, SYTL4, SPMIP9, TRIM29, EXOSC9, MGAT4B, RAET1G, MMP3, GJC2, TMEM132E, MTCH2, EXOC1L, ZNF593OS,
LIPJ, CCAR1, KLHL31, ACTL8, SLC18A2, NXPH4, SEMA6D, OTOR, HNF1B, PAPOLB, CA6, FAM3D, PLPP5, AMER2, SLC6A13, NMUR2, DNAJC22, PIGZ, LRRC43, FUT3, CCL17, LRRC46, SMIM35, SYT15, DUSP11,
ASB12, SLC2A2, H1-8, PTPN18, DKK1, UBAC1, SBK3, PNLDC1, LINGO4, PTH, FER1L6, GATA5, ARMC9, CYB5R4, KRT15, PRDM1, OTUD6A, UTS2B, SORBS2, RABEP2, DIRAS3, TMEM217, DQX1, KCNIP3, OR51M1,
GOLGA8K, FAIM2, IL5RA, BATF

Silenced gene: TBX18
